Organism: Homo sapiens
Source: Enrichr library LINCS L1000 Chem Pert
Set type: genes differentially expressed after treatment with a drug or compound
Resource: https://clue.io/

Up-regulated or higher (36):
- ABCC3 (ATP binding cassette subfamily C member 3)
- ANKRD36B (ankyrin repeat domain 36B)
- C1RL (complement C1r subcomponent like)
- CCL20 (C-C motif chemokine ligand 20)
- CDK5RAP3 (CDK5 regulatory subunit associated protein 3)
- COL7A1 (collagen type VII alpha 1 chain)
- CXCL5 (C-X-C motif chemokine ligand 5)
- DKK3 (dickkopf Wnt signaling pathway inhibitor 3)
- FBN2 (fibrillin 2)
- FCGBP (Fc gamma binding protein)
- GAA (alpha glucosidase)
- GADD45B (growth arrest and DNA damage inducible beta)
- GSDMB (gasdermin B)
- HEY1 (hes related family bHLH transcription factor with YRPW motif 1)
- IL1R1 (interleukin 1 receptor type 1)
- ITGA3 (integrin subunit alpha 3)
- ITGAV (integrin subunit alpha V)
- KCNMA1 (potassium calcium-activated channel subfamily M alpha 1)
- LBH (LBH regulator of Wnt signaling pathway)
- MDK (midkine)
- NES (nestin)
- NIPSNAP1 (nipsnap homolog 1)
- ORAI3 (ORAI calcium release-activated calcium modulator 3)
- PBXIP1 (PBX homeobox interacting protein 1)
- PDGFC (platelet derived growth factor C)
- PLPP2 (phospholipid phosphatase 2)
- RAB31 (RAB31, member RAS oncogene family)
- RALGDS (ral guanine nucleotide dissociation stimulator)
- RTN2 (reticulon 2)
- SPATA20 (spermatogenesis associated 20)
- SULT1A1 (sulfotransferase family 1A member 1)
- SULT1C2 (sulfotransferase family 1C member 2)
- TGFB1I1 (transforming growth factor beta 1 induced transcript 1)
- TNFSF10 (TNF superfamily member 10)
- TNNT1 (troponin T1, slow skeletal type)
- TPP1 (tripeptidyl peptidase 1)

Down-regulated or lower (22):
ACAT2 QDPR DKK1 DDX21 PNP POLR3K RRS1 CENPU FOSL1 RFC3 CTPS1 MYBL1 PARP2 UBE2S ADIRF YWHAH PSMG1 TFRC MCM10 H4C3 DDX10 CSE1L

Set: LJP005 MDAMB231 24H-GSK-1059615-3.33
